# Bexarotene_HS-578T

Organism: Homo sapiens
Source: Harmonizome dataset Tahoe Therapeutics Tahoe 100M Perturbation Atlas
Set type: drug perturbation
Association: gene-drug perturbation associations by differential expression of gene following drug perturbation
Measurement: gene expression by RNA-seq

Bexarotene perturbation in HS-578T cell line (Tahoe Therapeutics)

Increased expression (100):
IGFBP3, STC1, SERPINE1, VEGFA, ABCA1, HSP90B1, CALR, GOLGA4, SPARC, MYH9, BNIP3L, SCD, GBE1, PLOD2, PSD3, COL1A2, TTC3, CANX, ELOVL5, AKAP9, LOXL2, FBN1, ARIH1, MLF1, EEF2,
KDM2A, DOCK5, COG5, TMF1, GOLGB1, COL5A1, ZSWIM6, COL6A3, LOX, PPP1R15A, AGO3, RABGEF1, SQLE, RNMT, LDHA, RAB6A, AHI1, HYOU1, CAMTA1, PDIA3, LAMC1, COG6, CYP51A1, HSP90AB1, HOOK3,
SRP54, TPM3, CHD9, TMEM41B, RPL3, RAB2A, POSTN, COL3A1, BIRC6, SEC31A, NDEL1, PGM3, B2M, RICTOR, ITGA2, ASPH, PTK2, COPB1, ARF4, ANKRD17, IGFBP7, HSPA9, TBC1D23, EVI5, HMGCS1,
ANKRD11, VIRMA, CDK13, NBEAL1, P4HB, NUFIP2, MSN, AAK1, SMYD3, ANKH, FAM20C, SEC61A1, HM13, ESYT2, GOLM2, SUCO, DSCAM, MAP4K4, SNX3, ARHGEF10, PNPLA8, MON2, ICAM1, ADM, GSK3B

Decreased expression (100):
VIM, HSPA5, IER3, TRIO, GAPDH, COL1A1, CADM1, ALCAM, PTMA, SPOCK1, TMSB10, CDH13, FN1, EXT1, RPL35A, MARCKS, RPS6, NAMPT, LPP, AHNAK, WSB1, FNDC3B, ACTG1, KLF6, SOD2,
MT2A, SLC39A14, TPT1, NAV2, ERO1A, RPS8, ROBO1, INHBA, HSP90AA1, LTBP1, PPP3CC, TIMP3, RPL12, IL6ST, IMMP2L, NEDD4L, CALD1, PABPC1, UBE2E2, NKAIN3, ZFPM2, HYCC1, UQCRB, CAV1, RPL26,
ATP13A3, HNRNPH1, RHEB, PAPPA, EGFR, RPL23, RPS20, HIF1A, YWHAZ, JAK1, NALF1, SLC20A1, RPS24, NFKBIZ, RPL19, LGALS1, CNTN5, FTL, S100A10, WTAP, HMGB1, CD44, NUCKS1, RBMS3, RPLP1,
SMAD3, RIPK2, BBX, RPL30, RPL37A, SQSTM1, VCAN, TBL1XR1, SEPTIN7, HAS2, PARP8, HNRNPA2B1, IRF1, TMSB4X, SLC7A2, TNFAIP3, POTEF, PTP4A2, MAML2, RYBP, QKI, KLF10, RAP1B, OGA, UBR5
